Etanercept DB00005 human GSE7524 sample 3295
Homo sapiens, Enrichr library Drug Perturbations from GEO

Study: GSE7524
Set type: genes differentially expressed after treatment with a drug or compound
Resource: http://www.ncbi.nlm.nih.gov/geo/

Up-regulated or higher (221):
ACTB, ACTG1, ALDH2, ALDOA, ANPEP, ANXA5, APMAP, APOBEC3A, ARAP1, ARHGAP45, ARHGEF2, ARPC1B, ARPC2, ATG2A, ATP5F1E, ATP6AP1, ATP6V0B, ATP6V0C, ATP6V0D1, ATP6V1F, B2M, BST2, C5AR1, C8ORF60, CAP1,
CAPZA1, CD14, CD37, CD55, CD63, CD82, CEBPD, CES1, CFD, CHST15, CKAP4, CLIC1, CORO1A, COTL1, CSF1R, CSF3R, CSK, CSTA, CTDSP1, CTSB, CTSH, CXCR1, CYBA, CYP4F3, DAPP1,
DENND3, DYSF, EEF1A1P9, EGLN2, EHBP1L1, EHD1, EMP3, EVI2A, FCER1G, FCN1, FGR, FLNA, FMNL1, FTH1, GABARAP, GAPDH, GDI1, GMFG, GNAI2, GNB2, GPX1, GRINA, GRN, HAUS2, HBA1,
HCLS1, HGS, HLA-A, HLA-B, HLA-C, HLA-DQA1, HLA-DRB1, HLA-DRB4, HLA-E, HLA-F, HLA-J, HMGA1, HSPA1A, HUWE1, IER2, IFI30, IFIT3, IL1R2, IRS2, ISG15, ITGA5, ITGAL, ITGB2, KCMF1, KDM6B,
KIAA0513, LASP1, LAT2, LGALS1, LGALS3, LILRA6, LILRB1, LILRB2, LILRB3, LRRFIP1, LSP1, LYZ, MAFB, MAN2B1, MAP3K11, MAP7D1, MGAM, MMP9, MNDA, MSRB1, MYL6, MYO1F, NACA4P, NBEAL2, NCF1,
NOTCH1, NOTCH2NLA, NRGN, OASL, OAZ1, ORM1, PACSIN2, PADI2, PFKFB3, PGLYRP1, PHC2, PHF21A, PIK3CD, PIM2, PKM, PLBD1, PLEKHO1, PLEKHO2, PPBP, PPIB, PPIF, PPP4R1, PRKCD, PSAP, PSTPIP2,
PTPN6, QSOX1, R3HDM4, RAB1B, RAB31, RESF1, RGS19, RGS2, RIGI, RIN2, RPL18AP3, RPL34, RPL38, RPL39, RPL8, RPL9, RPLP1, RPS13, RPS14P3, RPS18, RPS6KA1, RTN4, S100A10, S100A11, S100A12,
S100A4, S100A6, S100A8, S100A9, S100P, SCO2, SEC61B, SECTM1, SH2B2, SH3BGRL3, SLC25A37, SPHK1, SPI1, STAB1, STK10, STXBP2, TAGLN2, TALDO1, TCIRG1, TGFBI, TIMP1, TKT, TMA7, TMSB10, TMSB4X,
TNFRSF1A, TNFRSF1B, TPT1, TRIM21, TSC22D3, TSPO, TUBA1A, TUBA1C, TUBA4A, TYMP, UBA1, UBC, VAPA, VAV1, VCAN, VNN3P, WBP2, ZCCHC2, ZDHHC18, ZNF160, ZNF721

Down-regulated or lower (379):
CCT4, IER5, SUSD6, ADM, EEF1B2, B4GALT5, JTB, IL18RAP, SLC38A2, RPL27, ATP1B3, RPS16, CD69, TNIP1, RPS29, EIF1, HBB, NGRN, TFRC, ABLIM1, MYC, NPM1, CRTC3, RASGRP1, RPL18,
RPL10A, TSC22D1, CD48, HSP90AB1, ADAR, COX7A2, ARMCX6, TNF, DDX17, LITAF, COX6C, HLA-DPB1, CD8A, DDX60, GHITM, SLC25A5, DNAJA1, RPS21, RPL31, CCL20, TYROBP, TMEM140, PCBP2, ITK, BEX3,
IFIH1, RPS2, RPL37, N4BP1, PELI1, IER3, PI3, CLC, EIF3F, SATB1, HSPE1, CYRIA, KYNU, IL2RB, LAMP3, TRBC1, PSMA3, TDRD7, TNFAIP3, DRAM1, RPS17, KLRB1, HCAR3, TRIP12, ITM2B,
NELL2, TANK, BTF3, GNB1, PIM1, IRF2, ANXA1, IFI44L, RPL29, RPS27A, EIF3L, PPA1, CTSW, CLEC2B, MAT2B, EEF1G, RPSA, TXNIP, RPL15, RPL36A, RAP1B, CST7, RPL13, CALM2, CCNG1,
RPS3A, ARID5B, NCF2, GZMK, PABPC1, AQP9, EIF1B, AUTS2, RPL23A, EIF3CL, RPS15A, ATP5MG, MYD88, MMD, ADGRE1, FCGR3B, DDX47, MATR3, CSF2RB, UBA52, NBN, CX3CR1, IGLV2-23, RPS8, RPS23,
EIF4A2, NFKBIA, UBE2D3, RPL32, CCNI, UGP2, FNDC3B, JCHAIN, IL12B, RAB21, MT1H, FYN, MYL12B, UBE2L6, IFIT2, EIF3E, RPL17, PDE4B, TENT5A, IGLV1-44, PTGES3, ISCU, PTX3, EIF3D, GIMAP6,
CYCS, IFITM1, PARP12, LEPROTL1, FBL, IRF1, IGLC7, PTPRC, LDHA, CXCR4, INSIG1, SAT1, RPL13A, ICAM1, RPL6, PRF1, UQCRFS1, OAS3, PTDSS1, SNN, RAN, NCF1C, NSA2, CYAT1, USP18,
RBM23, FCGR3A, DUSP2, CCL3, HSPA8, NDUFB4, RPS12, ATP6V1G1, EIF3H, FABP5, PLAUR, BCL3, CAT, BTG2, RPS15, VDAC2, NBPF15, SPCS1, HMGN2, GIMAP4, SH2B3, BCL2A1, ATP5F1B, SORL1, SOD1,
RPF1, DEK, ARHGAP25, SQOR, DHX15, ZFP36, IL1B, RPL35, GOLPH3, PSME1, RAB11A, PSME2, BIRC3, HNRNPA1P10, TNFAIP6, PTGS2, CD247, CD83, MIR1244-3, OAS1, DENND2D, RHOA, TMEM126B, GNAS, IFIT5,
CCL5, HINT1, RSAD2, LOC652493, PNRC1, PHF11, BTN3A2, NOP53, G0S2, CDC25B, TARP, SLC25A3, KCNJ2, APOL3, RNF19B, RPL5, CXCL8, KLF4, PITPNB, ATP5F1A, ARHGAP15, NACA, ZNF706, LCP1, MX1,
TAP1, MMADHC, PLEK, IL6, RPL36AL, COX6A1, CCL4, DDX21, HERPUD1, RPL13AP6, JAK1, PSMA1, CD44, LAP3, XBP1, NFKB1, STAT4, MT2A, YWHAQ, RPS9, TRGC2, NINJ1, PLSCR1, ICAM2, RPL19,
HSPD1, PFN1, HSP90AA1, RPS7, RPLP0, GTF3A, SH3GLB1, NFE2L2, RPS5, HNRNPA1, EFHD2, IGHG1, GTF2B, TREX1, UBB, GADD45B, UBE2E1, PLAC8, FAS, RPS11, CREM, RPL36, RPS19, CD24, PLAAT4,
PNRC2, CD3D, PPIA, SRSF2, EVL, TLR2, ISG20, TUBA1B, YBX1, ALOX5AP, FPR2, PGK1, MCTP1, PCBP1, RHOH, ARPC5, RPL24, LBH, RPS4Y1, CALCOCO2, RACK1, RPL3, GNLY, GZMB, FAU,
IGK, FCMR, H2AZ1, SERPINB1, RELA, EEF2, TBK1, RPL22, NMI, NFIL3, ARHGEF3, RPL7A, BIRC2, HLA-DRA, PPP2R2A, FCGR2A, VIM, IDO1, PTGER4, IL1RN, PSMG2, IFNGR2, SELENOT, RPS6, RBX1,
DDX5, IGL, IL2RG, GOLGA8H, NKG7, KLRK1, SARAF, MAP3K8, CASP1, PF4, PABPC3, NCOA4, RPL11, SRGN, PRKCH, RUNX3, GPR183, TMEM123, CD38, LDHB, HSPA1B, ARHGAP17, CD2, TMEM258, RPL30,
PMAIP1, RPL12, SNRPD2, CXCL10
